Organism: Homo sapiens
Source: Enrichr library L1000 Kinase and GPCR Perturbations
Set type: genes differentially expressed after knockdown, knockout, mutation or overexpression of the named gene
Resource: https://clue.io/

Up-regulated or higher (300):
MLLT1, DAPK2, PRKCG, RXRB, ZBP1, HHIPL2, EDA, PICK1, NPHP1, GPR6, GPT, TRIM17, ETV2, FAM186A, GHSR, TLX2, TSPAN3, JAK3, VSX1, DKFZP547G183, TRAM2, AGAP2, SYNE1, LFNG, CNNM2,
SEC14L4, TECTA, CCDC92, NIN, PRM2, STK38, IGH, ELL, INVS, TEX12, LDHAL6B, LTB4R2, TEX41, DDO, PRDM8, TAPBP, ACBD3, AFF3, GPR85, DRD1, RAB9BP1, GH2, IST1, NPDC1, HTR2C,
TRGV5, LOC100505960, SLC2A11, USP2, C5AR2, ADRA2C, CNNM1, HEPH, TRAV8-3, NKX3-2, TRBC2, FABP2, CACNA1B, MLH3, SLC25A42, MYH14, H1-5, KCNJ4, GLS, NR1I2, SLC30A4, GIPR, MIA2, PYGO1, TLX3,
SIRT5, CYP2W1, FER1L4, TSC22D3, PSD, FZR1, GLRA1, NOP14-AS1, POLR1F, HRH3, ERC2-IT1, FBXO24, GRIN2B, SLC2A4, GPR162, H4C1, PDE10A, TSKS, AGBL3, GLP2R, MNX1, LMF1, CST5, BRSK2, MED25,
ABCD2, PRRC2C, ASCL2, SIL1, TRPM1, ANKS1B, RPA4, FAM86C1P, TCTN1, SLC9A3, B4GALNT1, RAB27B, HEXA-AS1, PSORS1C1, TRAPPC3, PHYHIP, LOC157562, CPT2, MEF2D, TRBV10-2, LZTS3, PPP1R3A, H4C13, ZNF780B, VHL,
CDX2, SMAD6, CACNA1G, H2AC15, TBX2, STIMATE, ADCY10, TLE6, AP4E1, OR3A2, LBX1, BAZ2B, RAP1GAP, ETV1, RXFP3, NR5A1, ZER1, MMP16, TTLL3, LOC100130741, PFDN6, DPY19L1P1, TAAR3P, FOXD2, DGKE,
CRISP2, PARP3, TRPC6, PKD2L2, SMURF1, H2BC3, NF1, CCDC30, PRKD1, HLA-DMA, OTUD7B, TTTY2, BTN2A3P, SRC, CNGB3, NELFE, ACVR1B, FLJ11292, CYLD, TRAPPC9, ASIC3, STMN3, KCNA4, LRRN2, THBS3,
DKFZP434C153, MDM2, LOC1720, SSTR2, SOX14, ADAM2, FAM13C, MYO7B, GHR, PRKCH, DRD3, THRA, ERBB3, SIX5, CDK20, IMPG1, NPHS1, CDY1, ANKRD36BP2, RRP8, BTN2A1, FSTL4, PCDHGA11, AKT1, PMS2P4,
LOC257152, JPH3, TCF25, CPLX2, GPR135, VENTXP1, RAVER2, B3GALT1, LMAN2, NPAS1, SMR3A, PHF3, CEP290, PGK2, PCDHB17P, ZBTB7A, DLG4, HAND2, TRAPPC6A, CDH20, LINC03124, ZNF771, USP29, SLC22A13, CD2BP2,
ECH1, LRIT1, NIPSNAP1, ANP32CP, ZNF358, CRYBA1, TTC23, HTN3, KLRC4, CCDC82, LARGE1, CYSLTR2, KIF24, FKBP6, RSU1, NRSN2, HCN2, ALDOAP2, TRIM15, IDUA, CHRNB4, MLNR, MAP2K5, WDR59, TRMT44,
CT62, OSGIN2, CCT8L2, NRDE2, TONSL, BTN2A2, DTNB, CNOT4, HIVEP2, ZNF442, PPARD, PLA2R1, MAST2, CABP5, RANBP17, KDM4A, CDKL3, MGAT3, CCDC144A, SLC39A8, ZIC4, SACK1E, IL23A, CRYGB, ATXN3,
PGAM2, SNPH, H2BC13, ZNF355P, HCRTR1, VN1R1, CAT, GRM5, ZBTB33, EVX1, BOK, IKZF3, HIC1, HNF4G, RYR2, PHF20L1, BAIAP2L2, LOC646934, IGSF9B, SCN2B, IDI2-AS1, CLTC, LOC57399, GP6, PCDH11Y

Down-regulated or lower (300):
MYCBP, NCAPH2, BTRC, PDS5A, TOP3A, LOC100507164, LYZL6, MGAT5, AOC2, GPR50, IARS2, CRYGA, NSL1, RPS4X, S100A6, ZCCHC4, BIRC5, FRMD8, KIF2C, TUBA1C, LINC01587, KLHL18, CHRM4, CRHR1, OR1F1,
CUL4B, RIF1, TDRD1, ZNF79, TNK2, DCAF15, HSPA1A, RSPH6A, PIDD1, PRKACG, TOP3B, DTYMK, ACTB, EDRF1, KSR1, SEMA3D, INSL3, SLC13A4, PRIM1, SH3BP2, GJA9, ZNF639, ZFR2, GEMIN7, MAP7D3,
TSR1, KCNJ14, CRYBB3, DENND1B, POLDIP3, TRPC7, PCNA, ZSWIM1, PVT1, KMT2D, MIS18A, H2AX, NUP50, ACTR5, FAM90A1, CSTF1, KEL, PSMC3IP, CCDC33, ADGRF1, MED31, MCM5, SH3TC2, ETV3, LOC100129648,
RPS23, DCLRE1A, G3BP1, CHRNB3, SDHB, CDON, CDC6, CRKL, GRIK1, ZNF507, TMSB10, TNKS, RPL23A, RPL24, IER3, REEP4, LRTM1, IFNA17, OR1F2P, LILRA1, TAF6L, HFE, RPL19, LOC100131510, PCDHGA9,
LMF2, CCZ1, ADAM20, PTPRJ, EPHA1, SLC12A4, B3GAT3, ART1, TMEM109, DISC1, RPS24, CGGBP1, UBE2L3, MTOR, KRTAP5-9, OR2H1, ANGPT4, ASMTL-AS1, H3-4, TAF1, OSBPL10, RGSL1, TEX13B, CLTA, H2AC4,
AUNIP, WNT16, GTPBP8, HEYL, GABRR2, RPL30, LRRC40, TUBA1B, FANCA, CAV3, RANBP1, G6PC2, CCDC57, JPT2, OR7E156P, PSG11, GMEB1, DDX51, CHAF1A, LILRA5, ALOX12P2, HUS1, PLAAT2, OPRL1, RPL39,
MMP27, CT55, CA5A, MALT1, CEP250, TFDP3, TXNDC9, ESS2, SMIM8, PNP, ARMC7, LOC79999, PLA2G2E, B3GAT1, ZKSCAN3, LENEP, DNAJC8, ULK4, NRL, CST8, SSX5, CLDN11, MTNR1B, RBFA, PARP1,
ACTG1, OXT, NRAS, TOE1, MTAP, ATG10, NUP155, DUS2, RPL37, RPLP0, MASP2, AVPR1B, BUB1, RDH8, KLF12, POP4, ADRB3, CDC25A, PRRG3, TRAIP, CSTF2, SKP2, DRD5, TAFAZZIN, ELP6,
TRMT2A, CRYBG2, RHO, RPSA, DAB1, CALM2, FGF16, RPS18, HTR1F, IFNA10, MRTO4, RTF2, TIMELESS, RPS29, NASP, CDC25C, SLC66A3, USP19, ARR3, NPY2R, TRDMT1, MTMR8, RPS3A, TACR3, CHAT,
SLC8B1, SRSF1, PRR34, MTNR1A, MELK, HMGN2, HPF1, PSMD5, KLK14, NTSR1, OR10J1, ENTPD7, OR2J3, H2AP, EMILIN2, SPAG11A, SENP3, MTHFR, ABCD1, THAP7, PRAMEF11, FGF6, PARP2, DHODH, AURKA,
PRAMEF12, ZSCAN32, EEF1A1, RBBP9, SLC25A17, RPL9, FOXRED2, HSPA8, INE1, RAD51, WRAP53, LINC01558, LOC100131825, INCENP, RPS10, CHAF1B, PIGO, RREB1, RPA1, RPL27, TCF20, HCG4B, KLF15, SIVA1, ADAM19,
RPL7A, RPL41, CFAP70, RPS28, FEN1, GTSE1, ZNF335, HAUS5, PPIL2, IL19, DICER1, NEUROD2, ACSM1, CEACAM21, WDR55, MFAP3, ZNF576, SEC14L3, AAR2, WDR4, CHRND, EXTL3, IFNA21, B3GNT4, GRM6

Gene set: AURKA knockdown 96h HT29
